Organism: Homo sapiens
Source: Harmonizome dataset DeepCoverMOA Drug Mechanisms of Action
Set type: drug perturbation
Association: gene-small molecule associations by differential expression of gene following small molecule perturbation
Measurement: protein expression by mass spectrometry

High expression (99):
- NOVA1 (NOVA alternative splicing regulator 1)
- SLC3A2 (solute carrier family 3 member 2)
- PRDM4 (PR/SET domain 4)
- SAXO6 (stabilizer of axonemal microtubules 6)
- XBP1 (X-box binding protein 1)
- POLR1D (RNA polymerase I and III subunit D)
- ARHGEF39 (Rho guanine nucleotide exchange factor 39)
- SNTB1 (syntrophin beta 1)
- MYO15A (myosin XVA)
- DES (desmin)
- ZNF696 (zinc finger protein 696)
- RPL37A (ribosomal protein L37a)
- SETDB2 (SET domain bifurcated histone lysine methyltransferase 2)
- ANKS6 (ankyrin repeat and sterile alpha motif domain containing 6)
- FBRSL1 (fibrosin like 1)
- CCNYL1 (cyclin Y like 1)
- TTLL4 (tubulin tyrosine ligase like 4)
- MAT2A (methionine adenosyltransferase 2A)
- BBS10 (Bardet-Biedl syndrome 10)
- CHCHD4 (coiled-coil-helix-coiled-coil-helix domain containing 4)
- SLC26A11 (solute carrier family 26 member 11)
- HELQ (helicase, POLQ like)
- C9orf40 (chromosome 9 open reading frame 40)
- HECW2 (HECT, C2 and WW domain containing E3 ubiquitin protein ligase 2)
- SLC43A3 (solute carrier family 43 member 3)
- MAT1A (methionine adenosyltransferase 1A)
- DIPK1B (divergent protein kinase domain 1B)
- NAF1 (nuclear assembly factor 1 ribonucleoprotein)
- MAZ (MYC associated zinc finger protein)
- B2M (beta-2-microglobulin)
- ARID5B (AT-rich interaction domain 5B)
- PPTC7 (protein phosphatase targeting COQ7)
- RPS21 (ribosomal protein S21)
- CDC25C (cell division cycle 25C)
- MMADHC (metabolism of cobalamin associated D)
- TMEM237 (transmembrane protein 237)
- NMU (neuromedin U)
- GSTZ1 (glutathione S-transferase zeta 1)
- NECTIN3 (nectin cell adhesion molecule 3)
- HNRNPA1 (heterogeneous nuclear ribonucleoprotein A1)
- COMMD2 (COMM domain containing 2)
- CCDC47 (coiled-coil domain containing 47)
- ADCK1 (aarF domain containing kinase 1)
- UBE2C (ubiquitin conjugating enzyme E2 C)
- GXYLT1 (glucoside xylosyltransferase 1)
- MCM4 (minichromosome maintenance complex component 4)
- MAGEA2 (MAGE family member A2)
- NFE2L1 (NFE2 like bZIP transcription factor 1)
- CIAO2B (cytosolic iron-sulfur assembly component 2B)
- TWSG1 (twisted gastrulation BMP signaling modulator 1)
- METTL22 (methyltransferase 22, Kin17 lysine)
- LMX1B (LIM homeobox transcription factor 1 beta)
- WDR20 (WD repeat domain 20)
- PPP1R2 (protein phosphatase 1 regulatory inhibitor subunit 2)
- HYPK (huntingtin interacting protein K)
- SF3B5 (splicing factor 3b subunit 5)
- FKBP4 (FKBP prolyl isomerase 4)
- SERPINC1 (serpin family C member 1)
- MFGE8 (milk fat globule EGF and factor V/VIII domain containing)
- PRR3 (proline rich 3)
- RPL30 (ribosomal protein L30)
- SET (SET nuclear proto-oncogene)
- SOD1 (superoxide dismutase 1)
- RPL26L1 (ribosomal protein L26 like 1)
- TPM2 (tropomyosin 2)
- GLI4 (GLI family zinc finger 4)
- NIN (ninein)
- ARMC7 (armadillo repeat containing 7)
- TAF11 (TATA-box binding protein associated factor 11)
- ZNF664 (zinc finger protein 664)
- TAF1L (TATA-box binding protein associated factor 1 like)
- COA7 (cytochrome c oxidase assembly factor 7)
- RNF114 (ring finger protein 114)
- ZNF124 (zinc finger protein 124)
- DRC4 (dynein regulatory complex subunit 4)
- KCTD12 (potassium channel tetramerization domain containing 12)
- ACD (ACD shelterin complex subunit and telomerase recruitment factor)
- F3 (coagulation factor III, tissue factor)
- MTCH2 (mitochondrial carrier 2)
- MICOS10 (mitochondrial contact site and cristae organizing system subunit 10)
- KIAA0586 (KIAA0586)
- ERH (ERH mRNA splicing and mitosis factor)
- QTMAN (queuosine-tRNA mannosyltransferase)
- KMT2C (lysine methyltransferase 2C)
- MRPL46 (mitochondrial ribosomal protein L46)
- LBR (lamin B receptor)
- KIF3A (kinesin family member 3A)
- UTP23 (UTP23 small subunit processome component)
- CCSAP (centriole, cilia and spindle associated protein)
- ATP5PF (ATP synthase peripheral stalk subunit F6)
- POLE3 (DNA polymerase epsilon 3, accessory subunit)
- TOMM40L (translocase of outer mitochondrial membrane 40 like)
- CCT2 (chaperonin containing TCP1 subunit 2)
- CENPK (centromere protein K)
- TRMT61A (tRNA methyltransferase 61A)
- MALSU1 (mitochondrial assembly of ribosomal large subunit 1)
- ATP5PB (ATP synthase peripheral stalk-membrane subunit b)
- FBXO42 (F-box protein 42)
- PPP1R16A (protein phosphatase 1 regulatory subunit 16A)

Low expression (100):
- SYTL2 (synaptotagmin like 2)
- NR4A2 (nuclear receptor subfamily 4 group A member 2)
- HECW1 (HECT, C2 and WW domain containing E3 ubiquitin protein ligase 1)
- S100A5 (S100 calcium binding protein A5)
- LINGO1 (leucine rich repeat and Ig domain containing 1)
- ZNF805 (zinc finger protein 805)
- BAIAP2 (BAR/IMD domain containing adaptor protein 2)
- CPE (carboxypeptidase E)
- FBXO17 (F-box protein 17)
- MPZL2 (myelin protein zero like 2)
- KANK3 (KN motif and ankyrin repeat domains 3)
- CBX7 (chromobox 7)
- DHRS2 (dehydrogenase/reductase 2)
- TMEM219 (transmembrane protein 219)
- TACSTD2 (tumor associated calcium signal transducer 2)
- ASIC1 (acid sensing ion channel subunit 1)
- FN1 (fibronectin 1)
- PRRX2 (paired related homeobox 2)
- LAMA3 (laminin subunit alpha 3)
- FAN1 (FANCD2 and FANCI associated nuclease 1)
- DUS4L (dihydrouridine synthase 4 like)
- AXIN2 (axin 2)
- EED (embryonic ectoderm development)
- MKNK2 (MAPK interacting serine/threonine kinase 2)
- MT-CO1 (mitochondrially encoded cytochrome c oxidase I)
- DNAH1 (dynein axonemal heavy chain 1)
- ZNF436 (zinc finger protein 436)
- HECA (HECA ribonucleoprotein granule regulator)
- LRIG2 (leucine rich repeats and immunoglobulin like domains 2)
- DOCK4 (dedicator of cytokinesis 4)
- CDK18 (cyclin dependent kinase 18)
- CLTCL1 (clathrin heavy chain like 1)
- ZNF823 (zinc finger protein 823)
- ALDH1A1 (aldehyde dehydrogenase 1 family member A1)
- NAV3 (neuron navigator 3)
- FDXACB1 (ferredoxin-fold anticodon binding domain containing 1)
- RMI2 (RecQ mediated genome instability 2)
- PLEKHA3 (pleckstrin homology domain containing A3)
- YIPF1 (Yip1 domain family member 1)
- CNTN1 (contactin 1)
- USP27X (ubiquitin specific peptidase 27 X-linked)
- GPAM (glycerol-3-phosphate acyltransferase, mitochondrial)
- RNF6 (ring finger protein 6)
- CYBRD1 (cytochrome b reductase 1)
- PIP4P2 (phosphatidylinositol-4,5-bisphosphate 4-phosphatase 2)
- WIPI1 (WD repeat domain, phosphoinositide interacting 1)
- SLC16A6 (solute carrier family 16 member 6)
- MEGF8 (multiple EGF like domains 8)
- ITGB3BP (integrin subunit beta 3 binding protein)
- VMA21 (vacuolar ATPase assembly factor VMA21)
- TIAM2 (TIAM Rac1 associated GEF 2)
- FOXJ2 (forkhead box J2)
- DSE (dermatan sulfate epimerase)
- ARSK (arylsulfatase family member K)
- TMEM62 (transmembrane protein 62)
- TNFRSF6B (TNF receptor superfamily member 6b)
- FGFBP1 (fibroblast growth factor binding protein 1)
- ADGRA3 (adhesion G protein-coupled receptor A3)
- ZNF446 (zinc finger protein 446)
- C6orf141 (chromosome 6 open reading frame 141)
- TTLL7 (tubulin tyrosine ligase like 7)
- FBLIM1 (filamin binding LIM protein 1)
- IFIT1 (interferon induced protein with tetratricopeptide repeats 1)
- ETNK2 (ethanolamine kinase 2)
- RAP2C (RAP2C, member of RAS oncogene family)
- PPP2R5C (protein phosphatase 2 regulatory subunit B'gamma)
- CTNND2 (catenin delta 2)
- KLF13 (KLF transcription factor 13)
- CCAR2 (cell cycle and apoptosis regulator 2)
- PLAUR (plasminogen activator, urokinase receptor)
- ZFP36 (ZFP36 zinc finger CCCH-type)
- PDE2A (phosphodiesterase 2A)
- TENT5A (terminal nucleotidyltransferase 5A)
- TFPI (tissue factor pathway inhibitor)
- POMGNT1 (protein O-linked mannose N-acetylglucosaminyltransferase 1 (beta 1,2-))
- SLC25A46 (solute carrier family 25 member 46)
- UBTD2 (ubiquitin domain containing 2)
- SH3BGRL2 (SH3 domain binding glutamate rich protein like 2)
- DOLPP1 (dolichyldiphosphatase 1)
- NHEJ1 (non-homologous end joining factor 1)
- GALNT5 (polypeptide N-acetylgalactosaminyltransferase 5)
- FHIT (fragile histidine triad diadenosine triphosphatase)
- CES3 (carboxylesterase 3)
- FBXL8 (F-box and leucine rich repeat protein 8)
- GJC1 (gap junction protein gamma 1)
- CSNK1A1L (casein kinase 1 alpha 1 like)
- KHK (ketohexokinase)
- RASSF2 (Ras association domain family member 2)
- SVBP (small vasohibin binding protein)
- SERPINI1 (serpin family I member 1)
- SGSM1 (small G protein signaling modulator 1)
- IL13RA1 (interleukin 13 receptor subunit alpha 1)
- EGR1 (early growth response 1)
- LRP1 (LDL receptor related protein 1)
- EMP3 (epithelial membrane protein 3 (MAM blood group))
- ATOX1 (antioxidant 1 copper chaperone)
- IRF9 (interferon regulatory factor 9)
- LRFN3 (leucine rich repeat and fibronectin type III domain containing 3)
- GNPTAB (N-acetylglucosamine-1-phosphate transferase subunits alpha and beta)
- DNM1L (dynamin 1L)

Gene list: Navarixin
Link: https://pubchem.ncbi.nlm.nih.gov/compound/9865554
